Organism: Homo sapiens
Source: Harmonizome dataset Tahoe Therapeutics Tahoe 100M Perturbation Atlas
Set type: drug perturbation
Association: gene-drug perturbation associations by differential expression of gene following drug perturbation
Measurement: gene expression by RNA-seq

Increased expression (58):
- PDE10A (phosphodiesterase 10A)
- PDE4D (phosphodiesterase 4D)
- EXT1 (exostosin glycosyltransferase 1)
- GPC6 (glypican 6)
- PLCB1 (phospholipase C beta 1)
- NDRG1 (N-myc downstream regulated 1)
- NALF1 (NALCN channel auxiliary factor 1)
- EIF1 (eukaryotic translation initiation factor 1)
- VIM (vimentin)
- PTK2 (protein tyrosine kinase 2)
- TPT1 (tumor protein, translationally-controlled 1)
- RIMS2 (regulating synaptic membrane exocytosis 2)
- OGA (O-GlcNAcase)
- IMMP2L (inner mitochondrial membrane peptidase subunit 2)
- CD55 (CD55 molecule (Cromer blood group))
- HERC4 (HECT and RLD domain containing E3 ubiquitin protein ligase 4)
- PITPNC1 (phosphatidylinositol transfer protein cytoplasmic 1)
- PALM2AKAP2 (PALM2 and AKAP2 fusion)
- SIPA1L1 (signal induced proliferation associated 1 like 1)
- MAML3 (mastermind like transcriptional coactivator 3)
- AGAP1 (ArfGAP with GTPase domain, ankyrin repeat and PH domain 1)
- PDLIM5 (PDZ and LIM domain 5)
- GOLGA4 (golgin A4)
- SPTBN1 (spectrin beta, non-erythrocytic 1)
- GBE1 (1,4-alpha-glucan branching enzyme 1)
- MON2 (MON2 regulator of endosome-to-Golgi trafficking)
- PABPC1 (poly(A) binding protein cytoplasmic 1)
- MYOF (myoferlin)
- TRIO (trio Rho guanine nucleotide exchange factor)
- SEMA3A (semaphorin 3A)
- MYO1E (myosin IE)
- IGFBP5 (insulin like growth factor binding protein 5)
- PSD3 (pleckstrin and Sec7 domain containing 3)
- DOCK5 (dedicator of cytokinesis 5)
- EFNA5 (ephrin A5)
- ASH1L (ASH1 like histone lysine methyltransferase)
- KYNU (kynureninase)
- ACTG1 (actin gamma 1)
- ZBTB20 (zinc finger and BTB domain containing 20)
- NEDD4L (NEDD4 like E3 ubiquitin protein ligase)
- HSP90B1 (heat shock protein 90 beta family member 1)
- JMJD1C (jumonji domain containing 1C)
- MKLN1 (muskelin 1)
- EEF2 (eukaryotic translation elongation factor 2)
- PTPRJ (protein tyrosine phosphatase receptor type J)
- ASPH (aspartate beta-hydroxylase)
- SPAG9 (sperm associated antigen 9)
- MCL1 (MCL1 apoptosis regulator, BCL2 family member)
- SLC2A3 (solute carrier family 2 member 3)
- NCOA3 (nuclear receptor coactivator 3)
- KMT2E (lysine methyltransferase 2E (inactive))
- COL19A1 (collagen type XIX alpha 1 chain)
- DST (dystonin)
- PARD3 (par-3 family cell polarity regulator)
- NPAS2 (neuronal PAS domain protein 2)
- NF1 (neurofibromin 1)
- HSP90AA1 (heat shock protein 90 alpha family class A member 1)
- CCNI (cyclin I)

Decreased expression (46):
GAPDH ARID2 PTMA HNRNPA2B1 ANXA2 UBC PRKCA LPP TMSB10 LMO7 RBPJ RLF ATP2B1 RPS6 RTN4 UBE2E2 HSPA5 PKM MYO10 KANSL1 COL6A3 EGFR MMAB ZFAND3 ADAMTS6
FNDC3B NUP58 RPL23 RPS27A RPS3 FTH1 ITGB1 AKAP12 NAMPT ESYT2 SBF2 DSCAM WAC PGK1 NKD1 PTGS2 FN1 IGF2 ZNF292 LDHA ACTN4

Set: Amsacrine_NCI-H596
Amsacrine perturbation in NCI-H596 cell line (Tahoe Therapeutics)
